Osimertinib (mesylate)_NCI-H2122
Homo sapiens, Harmonizome dataset Tahoe Therapeutics Tahoe 100M Perturbation Atlas

Osimertinib (mesylate) perturbation in NCI-H2122 cell line (Tahoe Therapeutics)

Set type: drug perturbation
Association: gene-drug perturbation associations by differential expression of gene following drug perturbation
Measurement: gene expression by RNA-seq

Increased expression (100):
FTH1, PTMA, HSP90B1, NAMPT, TRIO, MATR3, RPS6, YWHAZ, ZNF292, UBR5, HSPA5, RNF145, RBM39, RPL37A, PICALM, PNISR, CNOT2, KRT17, EEF2, NKD1, KDM3A, RPL31, SEPTIN7, NPM1, PCBP2,
VIM, B4GALT5, IGFBP3, FTL, SF3B1, HSPD1, FMNL2, HSP90AB1, NDRG1, EIF1, RAB2A, GOLGA4, PRRC2C, TJP1, PSMD14, SPOCK1, LCORL, HNRNPC, TRA2A, CHD1, SLC2A3, RSAD2, ROBO1, GARS1, KTN1,
FNDC3B, HIVEP2, ERC2, DLG1, CTNNB1, PLOD2, TMSB10, LAMB3, USP3, RPS27A, RICTOR, COPA, LIMCH1, PUM2, RPLP2, SETD5, RAB6A, SMURF1, DDX60, MAML3, PDPK1, RBPJ, ITGB1, B2M, CTNNA1,
PDE4D, ERRFI1, QKI, FXR1, RPLP1, RTN4, NOP58, CANX, MAGI2, SMG7, ABL2, SPAG9, NAP1L1, SMG1, RPS3, SPTBN1, ANKRD11, ZFAND3, WSB1, HNRNPA2B1, HNRNPH1, RPS12, RPS19, ROBO2, SERPINE1

Decreased expression (100):
- SLTM (SAFB like transcription modulator)
- LMO7 (LIM domain 7)
- SGIP1 (SH3GL interacting endocytic adaptor 1)
- MMAB (metabolism of cobalamin associated B)
- SEMA3C (semaphorin 3C)
- DPYD (dihydropyrimidine dehydrogenase)
- INHBA (inhibin subunit beta A)
- NALF1 (NALCN channel auxiliary factor 1)
- OSMR (oncostatin M receptor)
- PITPNC1 (phosphatidylinositol transfer protein cytoplasmic 1)
- CD44 (CD44 molecule (IN blood group))
- ATP2C2 (ATPase secretory pathway Ca2+ transporting 2)
- ATOSA (atos homolog A)
- ASPH (aspartate beta-hydroxylase)
- BACE2 (beta-secretase 2)
- PRKCA (protein kinase C alpha)
- TTC3 (tetratricopeptide repeat domain 3)
- TMEM165 (transmembrane protein 165)
- MAP3K2 (mitogen-activated protein kinase kinase kinase 2)
- AK1 (adenylate kinase 1)
- GPRC5A (G protein-coupled receptor class C group 5 member A)
- SRGAP1 (SLIT-ROBO Rho GTPase activating protein 1)
- AKAP13 (A-kinase anchoring protein 13)
- MBNL2 (muscleblind like splicing regulator 2)
- FAF1 (Fas associated factor 1)
- PKM (pyruvate kinase M1/2)
- ZC3HAV1 (zinc finger CCCH-type containing, antiviral 1)
- RUNX1 (RUNX family transcription factor 1)
- ANXA2 (annexin A2)
- RPL19 (ribosomal protein L19)
- ARHGAP12 (Rho GTPase activating protein 12)
- MT2A (metallothionein 2A)
- ERO1A (endoplasmic reticulum oxidoreductase 1 alpha)
- RPS21 (ribosomal protein S21)
- SAMD4A (sterile alpha motif domain containing 4A)
- SMYD3 (SET and MYND domain containing 3)
- COL6A3 (collagen type VI alpha 3 chain)
- TOP1 (DNA topoisomerase I)
- KANSL1 (KAT8 regulatory NSL complex subunit 1)
- ESYT2 (extended synaptotagmin 2)
- RAB3GAP1 (RAB3 GTPase activating protein catalytic subunit 1)
- KMT2C (lysine methyltransferase 2C)
- MARCHF6 (membrane associated ring-CH-type finger 6)
- ENO1 (enolase 1)
- VCL (vinculin)
- S100A9 (S100 calcium binding protein A9)
- UBE2D3 (ubiquitin conjugating enzyme E2 D3)
- GNAS (GNAS complex locus)
- DSCAM (DS cell adhesion molecule)
- LRRFIP1 (LRR binding FLII interacting protein 1)
- UBE2H (ubiquitin conjugating enzyme E2 H)
- EGFR (epidermal growth factor receptor)
- MACF1 (microtubule actin crosslinking factor 1)
- CALU (calumenin)
- STC1 (stanniocalcin 1)
- NF1 (neurofibromin 1)
- USP34 (ubiquitin specific peptidase 34)
- STAT1 (signal transducer and activator of transcription 1)
- DST (dystonin)
- BNIP3 (BCL2 interacting protein 3)
- MKLN1 (muskelin 1)
- PTPRM (protein tyrosine phosphatase receptor type M)
- TANC2 (tetratricopeptide repeat, ankyrin repeat and coiled-coil containing 2)
- CTNND1 (catenin delta 1)
- RAD51B (RAD51 paralog B)
- PSD3 (pleckstrin and Sec7 domain containing 3)
- MBNL1 (muscleblind like splicing regulator 1)
- RPL35A (ribosomal protein L35a)
- RIGI (RNA sensor RIG-I)
- TM4SF1 (transmembrane 4 L six family member 1)
- AGAP1 (ArfGAP with GTPase domain, ankyrin repeat and PH domain 1)
- FN1 (fibronectin 1)
- JMJD1C (jumonji domain containing 1C)
- GAPDH (glyceraldehyde-3-phosphate dehydrogenase)
- LUC7L3 (LUC7 like 3 pre-mRNA splicing factor)
- PGK1 (phosphoglycerate kinase 1)
- SLC24A3 (solute carrier family 24 member 3)
- IGF1R (insulin like growth factor 1 receptor)
- BIRC6 (baculoviral IAP repeat containing 6)
- CEMIP (cell migration inducing hyaluronidase 1)
- LAMC2 (laminin subunit gamma 2)
- TPT1 (tumor protein, translationally-controlled 1)
- SRPK2 (SRSF protein kinase 2)
- NCOR1 (nuclear receptor corepressor 1)
- NIPBL (NIPBL cohesin loading factor)
- AKAP9 (A-kinase anchoring protein 9)
- SBF2 (SET binding factor 2)
- FNDC3A (fibronectin type III domain containing 3A)
- SEPTIN9 (septin 9)
- KMT2E (lysine methyltransferase 2E (inactive))
- FBXO11 (F-box protein 11)
- MCL1 (MCL1 apoptosis regulator, BCL2 family member)
- ZBTB20 (zinc finger and BTB domain containing 20)
- MYH9 (myosin heavy chain 9)
- SVIL (supervillin)
- SLK (STE20 like kinase)
- MXD1 (MAX dimerization protein 1)
- TXNRD1 (thioredoxin reductase 1)
- PRELID2 (PRELI domain containing 2)
- ANTXR2 (ANTXR cell adhesion molecule 2)
